Gene set: Esmolol (hydrochloride)_C-33 A
Species: Homo sapiens
Database: Harmonizome dataset Tahoe Therapeutics Tahoe 100M Perturbation Atlas
Description: Esmolol (hydrochloride) perturbation in C-33 A cell line (Tahoe Therapeutics)
Set type: drug perturbation
Association: gene-drug perturbation associations by differential expression of gene following drug perturbation
Measurement: gene expression by RNA-seq

Increased expression (100):
- SLIT2 (slit guidance ligand 2)
- TENM3 (teneurin transmembrane protein 3)
- NEBL (nebulette)
- RAD51B (RAD51 paralog B)
- ZNF608 (zinc finger protein 608)
- COL5A2 (collagen type V alpha 2 chain)
- ERBB4 (erb-b2 receptor tyrosine kinase 4)
- GBE1 (1,4-alpha-glucan branching enzyme 1)
- TOX (thymocyte selection associated high mobility group box)
- HSP90B1 (heat shock protein 90 beta family member 1)
- TTC28 (tetratricopeptide repeat domain 28)
- SCD (stearoyl-CoA desaturase)
- NR5A2 (nuclear receptor subfamily 5 group A member 2)
- IMMP2L (inner mitochondrial membrane peptidase subunit 2)
- WSB1 (WD repeat and SOCS box containing 1)
- ATP11A (ATPase phospholipid transporting 11A)
- MLIP (muscular LMNA interacting protein)
- SOX5 (SRY-box transcription factor 5)
- SRRM2 (serine/arginine repetitive matrix 2)
- SMYD3 (SET and MYND domain containing 3)
- CTNNA2 (catenin alpha 2)
- GYS1 (glycogen synthase 1)
- ERC1 (ELKS/RAB6-interacting/CAST family member 1)
- DST (dystonin)
- EEF2 (eukaryotic translation elongation factor 2)
- RERE (arginine-glutamic acid dipeptide repeats)
- CABIN1 (calcineurin binding protein 1)
- HELZ (helicase with zinc finger)
- HSP90AA1 (heat shock protein 90 alpha family class A member 1)
- HSPA8 (heat shock protein family A (Hsp70) member 8)
- SET (SET nuclear proto-oncogene)
- OSBPL10 (oxysterol binding protein like 10)
- GNPDA1 (glucosamine-6-phosphate deaminase 1)
- BNC2 (basonuclin zinc finger protein 2)
- PDE4D (phosphodiesterase 4D)
- PRICKLE1 (prickle planar cell polarity protein 1)
- FMNL2 (formin like 2)
- ARHGAP32 (Rho GTPase activating protein 32)
- KTN1 (kinectin 1)
- DENND1A (DENN domain containing 1A)
- RBFOX2 (RNA binding fox-1 homolog 2)
- MCTP1 (multiple C2 and transmembrane domain containing 1)
- TRIO (trio Rho guanine nucleotide exchange factor)
- FAT1 (FAT atypical cadherin 1)
- VCL (vinculin)
- NR4A3 (nuclear receptor subfamily 4 group A member 3)
- UBR4 (ubiquitin protein ligase E3 component n-recognin 4)
- MLLT10 (MLLT10 histone lysine methyltransferase DOT1L cofactor)
- TBC1D32 (TBC1 domain family member 32)
- N4BP2L2 (NEDD4 binding protein 2 like 2)
- ANKS1B (ankyrin repeat and sterile alpha motif domain containing 1B)
- SBF2 (SET binding factor 2)
- ERO1A (endoplasmic reticulum oxidoreductase 1 alpha)
- P4HB (prolyl 4-hydroxylase subunit beta)
- BACH2 (BACH transcriptional regulator 2)
- UBR5 (ubiquitin protein ligase E3 component n-recognin 5)
- CCNY (cyclin Y)
- TEAD1 (TEA domain transcription factor 1)
- ENO1 (enolase 1)
- VMP1 (vacuole membrane protein 1)
- BNIP3 (BCL2 interacting protein 3)
- PRRC2A (proline rich coiled-coil 2A)
- WLS (Wnt ligand secretion mediator)
- ACTG1 (actin gamma 1)
- RNASE12 (ribonuclease A family member 12 (inactive))
- HS2ST1 (heparan sulfate 2-O-sulfotransferase 1)
- KIF1B (kinesin family member 1B)
- CUX1 (cut like homeobox 1)
- BCAS3 (BCAS3 microtubule associated cell migration factor)
- AGAP1 (ArfGAP with GTPase domain, ankyrin repeat and PH domain 1)
- PABPC1 (poly(A) binding protein cytoplasmic 1)
- RPL11 (ribosomal protein L11)
- APLP2 (amyloid beta precursor like protein 2)
- ADGRG6 (adhesion G protein-coupled receptor G6)
- FLNA (filamin A)
- CELF2 (CUGBP Elav-like family member 2)
- TTC3 (tetratricopeptide repeat domain 3)
- PFKFB3 (6-phosphofructo-2-kinase/fructose-2,6-biphosphatase 3)
- RPL3 (ribosomal protein L3)
- TANC2 (tetratricopeptide repeat, ankyrin repeat and coiled-coil containing 2)
- FOXO3 (forkhead box O3)
- GRID2 (glutamate ionotropic receptor delta type subunit 2)
- MAPT (microtubule associated protein tau)
- TBL1X (transducin beta like 1 X-linked)
- GAPDH (glyceraldehyde-3-phosphate dehydrogenase)
- RPTOR (regulatory associated protein of MTOR complex 1)
- HUWE1 (HECT, UBA and WWE domain containing E3 ubiquitin protein ligase 1)
- ANKRD12 (ankyrin repeat domain 12)
- KIAA1958 (KIAA1958)
- TOM1L2 (target of myb1 like 2 membrane trafficking protein)
- LENG8 (leukocyte receptor cluster member 8)
- RPL28 (ribosomal protein L28)
- RPS2 (ribosomal protein S2)
- RAPGEF2 (Rap guanine nucleotide exchange factor 2)
- SUPT3H (SPT3 homolog, SAGA and STAGA complex component)
- TNRC18 (trinucleotide repeat containing 18)
- PHF3 (PHD finger protein 3)
- DSCAM (DS cell adhesion molecule)
- ARB2A (ARB2 cotranscriptional regulator A)
- UBAP2 (ubiquitin associated protein 2)

Decreased expression (100):
TMSB10, PTMA, KDM3A, RPLP1, RPL34, RPS24, RPL35A, MATR3, DDX3X, RPL4, RPL31, HSPA5, RPS5, ALDH7A1, RAB6A, HSPD1, RPL32, RPL12, PPP3R1, RPL23, RPS19, HNRNPU, RPS25, YWHAB, HMGB1,
AP3B1, PALS2, MARCHF6, PDS5B, DNAJA1, RPS13, NPM1, PPP2CA, RPS17, HMGB2, HNRNPK, RAP1B, ANAPC5, HSPA9, ARPC2, ACSL3, MYL12B, SF3B2, RAB1A, RPL38, RPL9, RPS21, CALM2, ZFAND6, USP3,
SINHCAF, XPO1, PKM, QKI, SCAF11, RNF145, PSMD12, ZC3H15, TM9SF3, YBX3, CBX3, MYL12A, RUNX1, IFRD1, TLK1, WRN, JMJD1C, LYPLA1, ZNF217, YES1, NDRG1, RPS4X, RPS11, GABARAPL2, RHEB,
NOP58, FNDC3B, ARL5B, ACSL4, MORF4L1, S100A9, VAPA, CCT4, SNX3, CBL, FTL, RPS28, RPS3, EML4, DHX9, PNRC1, NAMPT, TAX1BP1, SPRED2, SREK1, RPL5, DEK, FAM222B, NPEPPS, MDM2
